Organism: Homo sapiens
Source: Enrichr library LINCS L1000 Chem Pert
Set type: genes differentially expressed after treatment with a drug or compound
Resource: https://clue.io/

Up-regulated or higher (32):
- ZWINT (ZW10 interacting kinetochore protein)
- P2RY14 (purinergic receptor P2Y14)
- BTF3P11 (basic transcription factor 3 pseudogene 11)
- ATP9A (ATPase phospholipid transporting 9A)
- ATN1 (atrophin 1)
- ZNF329 (zinc finger protein 329)
- NBR1 (NBR1 autophagy cargo receptor)
- PDGFRL (platelet derived growth factor receptor like)
- P2RY2 (purinergic receptor P2Y2)
- MT1G (metallothionein 1G)
- MEIS3P1 (Meis homeobox 3 pseudogene 1)
- HSPA13 (heat shock protein family A (Hsp70) member 13)
- DNMT1 (DNA methyltransferase 1)
- PTPN21 (protein tyrosine phosphatase non-receptor type 21)
- RPAIN (RPA interacting protein)
- WASHC3 (WASH complex subunit 3)
- MTMR7 (myotubularin related protein 7)
- KCNK7 (potassium two pore domain channel subfamily K member 7)
- PRKCI (protein kinase C iota)
- KCND3 (potassium voltage-gated channel subfamily D member 3)
- NCR3 (natural cytotoxicity triggering receptor 3)
- DLEC1 (DLEC1 cilia and flagella associated protein)
- IDH3A (isocitrate dehydrogenase (NAD(+)) 3 catalytic subunit alpha)
- HUS1 (HUS1 checkpoint clamp component)
- NFE2L1 (NFE2 like bZIP transcription factor 1)
- PRR16 (proline rich 16)
- RBCK1 (RANBP2-type and C3HC4-type zinc finger containing 1)
- LGR4 (leucine rich repeat containing G protein-coupled receptor 4)
- ITCH (itchy E3 ubiquitin protein ligase)
- KCNK5 (potassium two pore domain channel subfamily K member 5)
- MAP2K2 (mitogen-activated protein kinase kinase 2)
- COPS7B (COP9 signalosome subunit 7B)

Down-regulated or lower (18):
- ABCC5 (ATP binding cassette subfamily C member 5)
- ABHD2 (abhydrolase domain containing 2, acylglycerol lipase)
- AQP7 (aquaporin 7)
- ARID4A (AT-rich interaction domain 4A)
- ATP6V1D (ATPase H+ transporting V1 subunit D)
- BAHD1 (bromo adjacent homology domain containing 1)
- BNC2 (basonuclin zinc finger protein 2)
- CA14 (carbonic anhydrase 14)
- CDC42EP4 (CDC42 effector protein 4)
- CENPS (centromere protein S)
- CHP2 (calcineurin like EF-hand protein 2)
- COL4A3 (collagen type IV alpha 3 chain)
- CORO1A (coronin 1A)
- ERBB3 (erb-b2 receptor tyrosine kinase 3)
- FDFT1 (farnesyl-diphosphate farnesyltransferase 1)
- HLF (HLF transcription factor, PAR bZIP family member)
- NMT1 (N-myristoyltransferase 1)
- SLC25A16 (solute carrier family 25 member 16)

Gene list: CPC020 HT29 6H-metformin hydrochloride-10.0
